Gene set: NSDHL
Organism: Homo sapiens
Source: Harmonizome dataset LINCS L1000 CMAP CRISPR Knockout Consensus Signatures
Set type: gene perturbation
Association: gene-gene associations by differential expression of gene A following perturbation of gene B
Measurement: gene expression by L1000 assay
NAD(P) dependent steroid dehydrogenase-like. The protein encoded by this gene is localized in the endoplasmic reticulum and is involved in cholesterol biosynthesis. Mutations in this gene are associated with CHILD syndrome, which is a X-linked dominant disorder of lipid metabolism with disturbed cholesterol biosynthesis, and typically lethal in males. Alternatively spliced transcript variants with differing 5' UTR have been found for this gene. [provided by RefSeq, Jul 2008] (NCBI Entrez Gene Database, 50814)
Link: https://ncbi.nlm.nih.gov/gene/50814

Increased expression (250):
CXCL14, NVL, IFI27, TUBB2B, CRABP1, CA2, TYRP1, GAL, NPTX2, PPBP, RPL36, CLEC2B, BLTP2, SPINK2, IFRD2, AQP3, HAL, PLGRKT, IFI6, IFITM1, CA12, ASS1, NIT2, FAR2, CNPY3,
SERPINI1, YTHDF1, TIMM22, CEP15, ALOX15B, KIF1A, HMGCS1, PNMA2, PF4, BBOX1, EGR3, IMPDH2, NSG1, SPRED2, HTRA1, DDX11, DEGS1, NRN1, PTGER4, GLO1, LORICRIN, MEN1, FKBP11, PCSK1, PON3,
NPR3, RCAN1, ANGPT1, MFAP2, F2RL1, PCSK1N, FAM234B, NETO2, ACAA2, COLEC12, PRUNE2, SLC39A8, PADI2, MT1E, GMFB, LPCAT1, DDR2, AQP1, LSM5, TSNAX, RNASET2, GLDC, FCGBP, CRELD2, HPRT1,
RPP40, KRT1, MEA1, GUCY1A1, PHACTR1, DOK5, AOC1, TOX, SCN3A, MUC2, F12, ITM2C, SPINT2, MS4A12, L1TD1, POLR2L, GMFG, FABP7, DNTT, SLC4A4, CCT5, RGS4, GALNT6, NPIPB3, GOLGA8H,
PSMD13, VWA5A, ZDHHC6, TARBP1, BAALC, CHI3L1, BPHL, GJA1, PRR7, SP110, PITX3, IFIT3, DSC1, NOX1, SELENOW, ENPP4, DIRAS3, TCTA, MT1M, AHCY, BST2, GINS1, ERAL1, CELF2, TRIP6,
KLK5, SLC67A1, FAM162A, ENDOD1, FABP5, LYRM4, LMO3, BNC2, TMEM176A, TXNDC9, PLP1, TMEM176B, SNHG32, CALML3, MACIR, ARHGAP15, ESD, NEK3, PI3, BMP7, SPRY4, COX15, DHFR, HSPA2, SNRPG,
EPRS1, GTF3A, JOSD1, EIF2D, BUB3, GLOD4, CHEK2, CDKN1B, CD320, UROD, ISG15, AMD1, UBE2L6, PTHLH, PRKCQ, LAMP5, SEMA5A, SARAF, DSG1, SCO2, GPER1, RIC8A, DMAC2L, PMEL, GSS,
TMEM9B, UCHL1, TRPV2, KRT2, ZNF721, ZIC1, CXADR, RPS14P3, TFPT, SMPD1, CTSK, HAUS2, AAGAB, PPT1, XPNPEP1, MT1G, FBXO11, NDRG1, SLC17A3, DDAH2, NPRL2, NEFM, CLIC1, MAST4, PPIP5K2,
CYFIP2, NDUFA3, GPA33, PTPRO, AK5, MDC1, MRPL52, CUBN, USE1, MRPS10, HSPB1, PITPNC1, NEBL, GAP43, NELL1, MT1F, ILKAP, KIF21B, ATIC, DLEU1, RPS17, BCL11A, THNSL2, SFTPC, EVI2A,
SCG5, STEAP1B, FAM30A, UCHL3, PPCS, TRMT2B, IFIT1, EDN1, MT1H, ITGA3, MRPL57, SWAP70, GCA, DCXR, DKK4, TAGLN2, APEH, MRPL23, ZNF544, UROS, PTPRZ1, AQP4, RLN1, SIRT5, ALDH4A1

Decreased expression (249):
SFRP1 ALDH1A1 COL15A1 GABRP AGR2 PSCA NSDHL CRISP3 TGM2 SLC24A3 TM4SF1 CLU CSRP3 PTK2 TACSTD2 CAV2 TOX3 PBX1 MAGEA3 AKR1C2 KRT18 GNA11 SOX9 DCN FBLN1
LUM NR2F1 MGP TNFAIP2 PERP PTCH1 CDS1 OLFM4 DIPK1A MSMB GAS1 MEIS1 NIBAN1 PTGIS G0S2 KRT19 TBC1D9 PFN2 SERPINA1 OSR2 BTG1 ANXA3 COL14A1 CYP1B1 KRT23
HERPUD1 FLNA MMP7 CLDN1 CPD KRT15 ASPN ALDH3A1 MID1 UPK1B PHACTR2 FILIP1L TNS3 ALDH1A3 PLS1 GABRE JAK1 MXRA7 MAGEA12 PCNA RAB9A DMD SORBS2 SRC SOBP
TBC1D8 NCK1 PLPP2 ATP2A2 CFD SPP1 LHFPL6 GALNT12 AKR1C1 HSPA1A RBMS1 WNT5A IRS1 MEIS2 KRT7 ANO1 SIAH2 MAPK6 DES ACTA2 PIR C3 CNN1 DHRS3 LGR5
ATXN1 DSE TPM2 MMP2 TIMP1 TMPRSS4 PEG3 C1S PALMD NUDT9 IGF1 CARD10 DKK1 PLCB4 RGCC PDGFRL ZKSCAN1 AMIGO2 ETS2 COL5A2 AKR1B10 LRIG1 TOM1L1 EFEMP1 KRT13
AZGP1 ADO KIF5B FNDC3B SPINK1 SMARCA1 UPF3B SORBS1 SMAD3 LMOD1 PPL DEPTOR TMEM135 H2BC5 COL16A1 FGFR2 GPX2 AKR1C3 MPZL2 GATA6 PLCB1 GRAMD2B MECP2 VEGFC TPPP3
MET CETN2 ALOX5 APOD APOB CDC34 KMT5B ELF5 CALD1 COBL ZNF185 TULP3 COL4A1 ZNF516 IGFBP6 CRTC3 PDLIM5 CTSZ CUX1 PITX1 PLN CD14 ADIPOQ ATP6AP1 ITGA6
RTL8C EPCAM REG1A BIRC3 PGD COQ8A NCOA3 HLA-DMB ADCY9 DHRS2 BTG2 FAM50A ASAP1 LIMA1 FABP4 PAXIP1 KANK1 MYH2 ZNF12 LRIF1 CCL19 IL32 NXN MYH11 TJP3
RIN2 SERPINF1 PDGFC VTCN1 KLHL41 PPM1H AHCYL1 CADPS2 ASAP2 DEFB1 MFAP5 DVL3 CYP4B1 C1R KYNU ZFPM2 ADAM9 GRK5 GSTA1 YAP1 PLOD2 MTMR1 PLXNB2 TGFB1I1 LAMB3
MYBPC1 G6PD CEP350 LAMB1 BTF3P11 IGFBP5 ZCCHC14 CCR2 STC1 EIF5 HSPA4L SPATS2L EHF GCLM TBX3 CHN2 DPT NT5E LGALS1 ACTA1 COL4A5 HHEX SETD5 ADAMTS5
